# Cell-essential genes from a targeted transcription factor screen in SNU-387

Organism: Homo sapiens
Source: BioGRID ORCS
Library: Human Kinase Domain-Focused CRISPR Knockout Library (CRISPRn, knockout, Cas9)
Format: Pool, negative selection
Genes scored: 478
Analysis: Log2 Fold Change (L2FC)
Hit criterion: Score.1 (CRISPR Score (CS)) < -1.5
Study: Tarumoto Y (2018), PMID 29526696

this is not a genome-wide screen; the authors screened a targeted kinase domain library in AML versus non-AML cells

Hits (23):
- CDK7 (cyclin dependent kinase 7): CRISPR Score (CS) -4.47
- AURKB (aurora kinase B): CRISPR Score (CS) -4.43
- PLK1 (polo like kinase 1): CRISPR Score (CS) -4.38
- ATR (ATR checkpoint kinase): CRISPR Score (CS) -4.06
- AURKA (aurora kinase A): CRISPR Score (CS) -3.7
- CHEK1 (checkpoint kinase 1): CRISPR Score (CS) -3.68
- CDK1 (cyclin dependent kinase 1): CRISPR Score (CS) -3.35
- CDC7 (cell division cycle 7): CRISPR Score (CS) -3.29
- WEE1 (WEE1 G2 checkpoint kinase): CRISPR Score (CS) -3.17
- WNK1 (WNK lysine deficient protein kinase 1): CRISPR Score (CS) -3.09
- RIOK1 (RIO kinase 1): CRISPR Score (CS) -3.07
- BUB1B (BUB1 mitotic checkpoint serine/threonine kinase B): CRISPR Score (CS) -2.77
- PRP4K (pre-mRNA processing factor kinase PRP4K): CRISPR Score (CS) -2.64
- TRRAP (transformation/transcription domain associated protein): CRISPR Score (CS) -2.52
- CDK11B (cyclin dependent kinase 11B): CRISPR Score (CS) -2.33
- ILK (integrin linked kinase): CRISPR Score (CS) -2.32
- PKMYT1 (protein kinase, membrane associated tyrosine/threonine 1): CRISPR Score (CS) -2.31
- STK11 (serine/threonine kinase 11): CRISPR Score (CS) -2.23
- CDK9 (cyclin dependent kinase 9): CRISPR Score (CS) -2.14
- MTOR (mechanistic target of rapamycin kinase): CRISPR Score (CS) -1.99
- TTK (TTK protein kinase): CRISPR Score (CS) -1.72
- GAK (cyclin G associated kinase): CRISPR Score (CS) -1.6
- PLK4 (polo like kinase 4): CRISPR Score (CS) -1.58

Cells: SNU-387 (Hepatoma Cell Line)
Setup: Timecourse, 12 Doublings
Phenotype: cell proliferation
